# Almonertinib (mesylate)_SK-MEL-2

Organism: Homo sapiens
Source: Harmonizome dataset Tahoe Therapeutics Tahoe 100M Perturbation Atlas
Set type: drug perturbation
Association: gene-drug perturbation associations by differential expression of gene following drug perturbation
Measurement: gene expression by RNA-seq

Almonertinib (mesylate) perturbation in SK-MEL-2 cell line (Tahoe Therapeutics)

Increased expression (100):
- FN1 (fibronectin 1)
- FNDC3B (fibronectin type III domain containing 3B)
- NAV2 (neuron navigator 2)
- RPS3 (ribosomal protein S3)
- MSN (moesin)
- ICAM1 (intercellular adhesion molecule 1)
- SERPINE1 (serpin family E member 1)
- CHST11 (carbohydrate sulfotransferase 11)
- PABPC1 (poly(A) binding protein cytoplasmic 1)
- LDHA (lactate dehydrogenase A)
- PFKFB4 (6-phosphofructo-2-kinase/fructose-2,6-biphosphatase 4)
- RPL35A (ribosomal protein L35a)
- CD59 (CD59 molecule (CD59 blood group))
- ENO1 (enolase 1)
- SMAD3 (SMAD family member 3)
- RPL3 (ribosomal protein L3)
- HMGA1 (high mobility group AT-hook 1)
- FLNA (filamin A)
- RPL23 (ribosomal protein L23)
- ANLN (anillin, actin binding protein)
- GALNT2 (polypeptide N-acetylgalactosaminyltransferase 2)
- CSDE1 (cold shock domain containing E1)
- SLC39A11 (solute carrier family 39 member 11)
- PTK2 (protein tyrosine kinase 2)
- RPS12 (ribosomal protein S12)
- RPLP2 (ribosomal protein lateral stalk subunit P2)
- RPS8 (ribosomal protein S8)
- TRIO (trio Rho guanine nucleotide exchange factor)
- EEF1A1 (eukaryotic translation elongation factor 1 alpha 1)
- CTTN (cortactin)
- GPRC5A (G protein-coupled receptor class C group 5 member A)
- GBE1 (1,4-alpha-glucan branching enzyme 1)
- MKI67 (marker of proliferation Ki-67)
- FAM219A (family with sequence similarity 219 member A)
- FMNL2 (formin like 2)
- IGFN1 (immunoglobulin like and fibronectin type III domain containing 1)
- CORO1C (coronin 1C)
- TPM3 (tropomyosin 3)
- HSPA8 (heat shock protein family A (Hsp70) member 8)
- ZNF292 (zinc finger protein 292)
- MFSD12 (major facilitator superfamily domain containing 12)
- IGF2BP2 (insulin like growth factor 2 mRNA binding protein 2)
- P4HB (prolyl 4-hydroxylase subunit beta)
- HSP90AB1 (heat shock protein 90 alpha family class B member 1)
- ERO1A (endoplasmic reticulum oxidoreductase 1 alpha)
- AFDN (afadin, adherens junction formation factor)
- NEDD4L (NEDD4 like E3 ubiquitin protein ligase)
- HMG20B (high mobility group 20B)
- AKAP12 (A-kinase anchoring protein 12)
- ATXN1 (ataxin 1)
- HLA-B (major histocompatibility complex, class I, B)
- ITGB3 (integrin subunit beta 3)
- ANKRD11 (ankyrin repeat domain 11)
- PTTG1IP (PTTG1 interacting protein)
- SERPINE2 (serpin family E member 2)
- CLEC2D (C-type lectin domain family 2 member D)
- POTEF (POTE ankyrin domain family member F)
- TM4SF1 (transmembrane 4 L six family member 1)
- MYH9 (myosin heavy chain 9)
- RPS27 (ribosomal protein S27)
- FHIP1A (FHF complex subunit HOOK interacting protein 1A)
- PRKCSH (PRKCSH beta subunit of glucosidase II)
- IL1RAP (interleukin 1 receptor accessory protein)
- ATXN7 (ataxin 7)
- SOX10 (SRY-box transcription factor 10)
- MT1X (metallothionein 1X)
- RPL13A (ribosomal protein L13a)
- NDRG1 (N-myc downstream regulated 1)
- BACE2 (beta-secretase 2)
- CEP70 (centrosomal protein 70)
- ACTN1 (actinin alpha 1)
- PXYLP1 (2-phosphoxylose phosphatase 1)
- RPS21 (ribosomal protein S21)
- MT2A (metallothionein 2A)
- TPT1 (tumor protein, translationally-controlled 1)
- NOTCH2 (notch receptor 2)
- EIF4H (eukaryotic translation initiation factor 4H)
- S100A9 (S100 calcium binding protein A9)
- IFI6 (interferon alpha inducible protein 6)
- KLF6 (KLF transcription factor 6)
- RPL11 (ribosomal protein L11)
- PHLDA1 (pleckstrin homology like domain family A member 1)
- ATP1A4 (ATPase Na+/K+ transporting subunit alpha 4)
- RPS19 (ribosomal protein S19)
- NCKAP1 (NCK associated protein 1)
- RPS13 (ribosomal protein S13)
- RPL37 (ribosomal protein L37)
- PHC2 (polyhomeotic homolog 2)
- CTSD (cathepsin D)
- CD44 (CD44 molecule (IN blood group))
- TMED9 (transmembrane p24 trafficking protein 9)
- RAB17 (RAB17, member RAS oncogene family)
- MMP14 (matrix metallopeptidase 14)
- ZNF875 (zinc finger protein 875)
- RPL5 (ribosomal protein L5)
- ITGB5 (integrin subunit beta 5)
- CADM1 (cell adhesion molecule 1)
- PTPRF (protein tyrosine phosphatase receptor type F)
- RPL34 (ribosomal protein L34)
- UCN2 (urocortin 2)

Decreased expression (100):
- HSPA5 (heat shock protein family A (Hsp70) member 5)
- NLGN1 (neuroligin 1)
- NRG3 (neuregulin 3)
- IMMP2L (inner mitochondrial membrane peptidase subunit 2)
- FRMD4A (FERM domain containing 4A)
- CCND1 (cyclin D1)
- PKM (pyruvate kinase M1/2)
- EIF1 (eukaryotic translation initiation factor 1)
- CTNNA1 (catenin alpha 1)
- UBC (ubiquitin C)
- AGAP1 (ArfGAP with GTPase domain, ankyrin repeat and PH domain 1)
- ZBTB20 (zinc finger and BTB domain containing 20)
- PDE4D (phosphodiesterase 4D)
- PARP14 (poly(ADP-ribose) polymerase family member 14)
- CANX (calnexin)
- VDAC1 (voltage dependent anion channel 1)
- LSAMP (limbic system associated membrane protein)
- RRBP1 (ribosome binding protein 1)
- SP100 (SP100 nuclear body protein)
- MDGA2 (MAM domain containing glycosylphosphatidylinositol anchor 2)
- MAP4 (microtubule associated protein 4)
- SETD5 (SET domain containing 5)
- ASAP1 (ArfGAP with SH3 domain, ankyrin repeat and PH domain 1)
- RAD51B (RAD51 paralog B)
- HSP90AA1 (heat shock protein 90 alpha family class A member 1)
- BICD1 (BICD cargo adaptor 1)
- DDX17 (DEAD-box helicase 17)
- CNIH3 (cornichon family AMPA receptor auxiliary protein 3)
- ARHGAP5 (Rho GTPase activating protein 5)
- XRCC6 (X-ray repair cross complementing 6)
- ZC3H11A (zinc finger CCCH-type containing 11A)
- IFI44L (interferon induced protein 44 like)
- NUCKS1 (nuclear casein kinase and cyclin dependent kinase substrate 1)
- PNRC1 (proline rich nuclear receptor coactivator 1)
- YWHAZ (tyrosine 3-monooxygenase/tryptophan 5-monooxygenase activation protein zeta)
- MAN1A2 (mannosidase alpha class 1A member 2)
- XPO1 (exportin 1)
- OXSR1 (oxidative stress responsive kinase 1)
- CLIC4 (CLIC family member 4)
- MTHFD1L (methylenetetrahydrofolate dehydrogenase (NADP+ dependent) 1 like)
- SMURF2 (SMAD specific E3 ubiquitin protein ligase 2)
- AEBP2 (AE binding protein 2)
- ATRX (ATRX chromatin remodeler)
- EIF4G3 (eukaryotic translation initiation factor 4 gamma 3)
- NPM1 (nucleophosmin 1)
- AFF4 (ALF transcription elongation factor 4)
- SLC25A36 (solute carrier family 25 member 36)
- ZNF638 (zinc finger protein 638)
- ST13 (ST13 Hsp70 interacting protein)
- ASPH (aspartate beta-hydroxylase)
- DIAPH2 (diaphanous related formin 2)
- TBC1D22A (TBC1 domain family member 22A)
- TAF15 (TATA-box binding protein associated factor 15)
- MKLN1 (muskelin 1)
- BTG1 (BTG anti-proliferation factor 1)
- RNF19A (ring finger protein 19A, RBR E3 ubiquitin protein ligase)
- MBNL1 (muscleblind like splicing regulator 1)
- DLG1 (discs large MAGUK scaffold protein 1)
- MAGI3 (membrane associated guanylate kinase, WW and PDZ domain containing 3)
- STAG2 (STAG2 cohesin complex component)
- RBPJ (recombination signal binding protein for immunoglobulin kappa J region)
- PSME4 (proteasome activator subunit 4)
- DNAH14 (dynein axonemal heavy chain 14)
- TOP1 (DNA topoisomerase I)
- HSPD1 (heat shock protein family D (Hsp60) member 1)
- SPDYA (speedy/RINGO cell cycle regulator family member A)
- AHNAK (AHNAK nucleoprotein)
- NAP1L1 (nucleosome assembly protein 1 like 1)
- LOC112694756 (uncharaterized LOC112694756)
- TJP1 (tight junction protein 1)
- PDIA3 (protein disulfide isomerase family A member 3)
- POGZ (pogo transposable element derived with ZNF domain)
- CELF2 (CUGBP Elav-like family member 2)
- VTI1A (vesicle transport through interaction with t-SNAREs 1A)
- SERINC1 (serine incorporator 1)
- TBL1XR1 (TBL1X/Y related 1)
- CDK13 (cyclin dependent kinase 13)
- RIGI (RNA sensor RIG-I)
- LAMP2 (lysosome associated membrane protein 2)
- SRRM2 (serine/arginine repetitive matrix 2)
- INTS6 (integrator complex subunit 6)
- LINC02798 (long independently transcribed non-coding RNA 2798)
- COMMD10 (COMM domain containing 10)
- LRRFIP1 (LRR binding FLII interacting protein 1)
- GNB4 (G protein subunit beta 4)
- HNRNPC (heterogeneous nuclear ribonucleoprotein C)
- GATAD2A (GATA zinc finger domain containing 2A)
- CSNK1A1 (casein kinase 1 alpha 1)
- LRCH3 (leucine rich repeats and calponin homology domain containing 3)
- IFIH1 (interferon induced with helicase C domain 1)
- NAV1 (neuron navigator 1)
- RHOBTB3 (Rho related BTB domain containing 3)
- PNISR (PNN interacting serine and arginine rich protein)
- KIF5B (kinesin family member 5B)
- PHF3 (PHD finger protein 3)
- CALM1 (calmodulin 1)
- ASPM (assembly factor for spindle microtubules)
- PAIP2 (poly(A) binding protein interacting protein 2)
- RERE (arginine-glutamic acid dipeptide repeats)
- SEPTIN7 (septin 7)
